# Liver RNA M18 Module (Lightgreen) PMID26900923

Organism: Mus musculus
Source: Enrichr library HDSigDB Mouse 2021
Set type: gene signatures collected for Huntington's disease research
Resource: https://www.hdinhd.org/

Genes (86):
- Acap1 (ArfGAP with coiled-coil, ankyrin repeat and PH domains 1)
- Acss1 (acyl-CoA synthetase short-chain family member 1)
- Arhgef18 (Rho/Rac guanine nucleotide exchange factor 18)
- Arl5c (ADP-ribosylation factor-like 5C)
- Atp2a3 (ATPase, Ca++ transporting, ubiquitous)
- B3gnt5 (UDP-GlcNAc:betaGal beta-1,3-N-acetylglucosaminyltransferase 5)
- Blk (Blk proto-oncogene, Src family tyrosine kinase)
- Btla (B and T lymphocyte associated)
- Cacna1i (calcium channel, voltage-dependent, alpha 1I subunit)
- Card11 (caspase recruitment domain family, member 11)
- Ccl5 (C-C motif chemokine ligand 5)
- Ccr2 (C-C motif chemokine receptor 2)
- Ccr7 (C-C motif chemokine receptor 7)
- Cd19 (CD19 antigen)
- Cd2 (CD2 antigen)
- Cd226 (CD226 antigen)
- Cd247 (CD247 antigen)
- Cd27 (CD27 antigen)
- Cd37 (CD37 antigen)
- Cd3d (CD3 antigen, delta polypeptide)
- Cd3e (CD3 antigen, epsilon polypeptide)
- Cd5 (CD5 antigen)
- Cd6 (CD6 antigen)
- Cd79a (CD79A antigen (immunoglobulin-associated alpha))
- Cd79b (CD79B antigen)
- Cdc25b (cell division cycle 25B)
- Chst3 (carbohydrate sulfotransferase 3)
- Cr2 (complement receptor 2)
- Ctsw (cathepsin W)
- Cxcr3 (C-X-C motif chemokine receptor 3)
- Cxcr5 (C-X-C motif chemokine receptor 5)
- Cyfip2 (cytoplasmic FMR1 interacting protein 2)
- Def6 (differentially expressed in FDCP 6)
- Fcho1 (FCH domain only 1)
- Fcmr (Fc fragment of IgM receptor)
- Fcrl1 (Fc receptor-like 1)
- Fcrla (Fc receptor-like A)
- Gpr132 (G protein-coupled receptor 132)
- Gpr171 (G protein-coupled receptor 171)
- Gpr174 (G protein-coupled receptor 174)
- Gpr18 (G protein-coupled receptor 18)
- Grap2 (GRB2-related adaptor protein 2)
- Ikzf3 (IKAROS family zinc finger 3)
- Il21r (interleukin 21 receptor)
- Il9r (interleukin 9 receptor)
- Itk (IL2 inducible T cell kinase)
- Kbtbd11 (kelch repeat and BTB (POZ) domain containing 11)
- Kcnab2 (potassium voltage-gated channel, shaker-related subfamily, beta member 2)
- Lat (linker for activation of T cells)
- Lax1 (lymphocyte transmembrane adaptor 1)
- Lck (lck proto-oncogene, Src family tyrosine kinase)
- Lsp1 (lymphocyte specific 1)
- Ltb (lymphotoxin B)
- Mical1 (microtubule associated monooxygenase, calponin and LIM domain containing 1)
- Ms4a1 (membrane-spanning 4-domains, subfamily A, member 1)
- Napsa (napsin A aspartic peptidase)
- P2ry10 (purinergic receptor P2Y, G-protein coupled 10)
- Pax5 (paired box 5)
- Pou2af1 (POU domain, class 2, associating factor 1)
- Prr33 (proline rich 33)
- Pstpip1 (proline-serine-threonine phosphatase-interacting protein 1)
- Ptpn18 (protein tyrosine phosphatase, non-receptor type 18)
- Ptpn7 (protein tyrosine phosphatase, non-receptor type 7)
- Ptprcap (protein tyrosine phosphatase receptor type C polypeptide-associated protein)
- Rasal3 (RAS protein activator like 3)
- Rgs14 (regulator of G-protein signaling 14)
- Rhof (ras homolog family member F (in filopodia))
- S100a4 (S100 calcium binding protein A4)
- S1pr4 (sphingosine-1-phosphate receptor 4)
- Satb1 (special AT-rich sequence binding protein 1)
- Scml4 (Scm polycomb group protein like 4)
- Sell (selectin, lymphocyte)
- Sema4d (sema domain, immunoglobulin domain (Ig), transmembrane domain (TM) and short cytoplasmic domain, (semaphorin) 4D)
- Septin1 (septin 1)
- Sidt1 (SID1 transmembrane family, member 1)
- Skap1 (src family associated phosphoprotein 1)
- Snn (stannin)
- Spib (Spi-B transcription factor (Spi-1/PU.1 related))
- Spn (sialophorin)
- Tbc1d10c (TBC1 domain family, member 10c)
- Thy1 (thymus cell antigen 1, theta)
- Tnfrsf13c (tumor necrosis factor receptor superfamily, member 13c)
- Traf1 (TNF receptor-associated factor 1)
- Traf3ip3 (TRAF3 interacting protein 3)
- Treml2 (triggering receptor expressed on myeloid cells-like 2)
- Tspan32 (tetraspanin 32)

Study: PMID:26900923
